Organism: Homo sapiens
Source: Enrichr library LINCS L1000 Chem Pert
Set type: genes differentially expressed after treatment with a drug or compound
Resource: https://clue.io/

Up-regulated or higher (49):
AAK1, ACP1, ADAMTS7, ADH5, AKAP13, ALDH6A1, ALPG, ANGPT2, AOX1, ARID4B, ASRGL1, ATP6V0C, BRD3OS, C5, C6orf62, CCL25, CD33, CDHR1, CEP76, CHM, COQ8A, CTNNAL1, DNTTIP2, EIF4B, ENTREP3,
EPN2, EPOR, GRIK1, IGF1R, IL16, ITGB1BP1, ITGB4, ITGBL1, KAZN, LINC00472, LOXL1, MSX1, NFIB, OPRM1, PCBD1, PRR5, RASA1, RRP1B, SLC26A1, SLC27A3, TP53BP2, WASHC3, ZXDB, ZXDC

Down-regulated or lower (26):
- DSCR4 (Down syndrome critical region 4)
- RALGDS (ral guanine nucleotide dissociation stimulator)
- CCDC40 (coiled-coil domain 40 molecular ruler complex subunit)
- PPIL2 (peptidylprolyl isomerase like 2)
- HUS1 (HUS1 checkpoint clamp component)
- CDK10 (cyclin dependent kinase 10)
- NPEPL1 (aminopeptidase like 1)
- BMP15 (bone morphogenetic protein 15)
- RREB1 (ras responsive element binding protein 1)
- IDE (insulin degrading enzyme)
- DNAL4 (dynein axonemal light chain 4)
- SH3BP5 (SH3 domain binding protein 5)
- CD7 (CD7 molecule)
- CHI3L1 (chitinase 3 like 1)
- ATP2B1 (ATPase plasma membrane Ca2+ transporting 1)
- FAM149B1 (family with sequence similarity 149 member B1)
- ZNF451 (zinc finger protein 451)
- ARSD (arylsulfatase D)
- ATP2B3 (ATPase plasma membrane Ca2+ transporting 3)
- GATA3 (GATA binding protein 3)
- LPGAT1 (lysophosphatidylglycerol acyltransferase 1)
- CACYBP (calcyclin binding protein)
- CCDC33 (coiled-coil domain containing 33)
- DR1 (down-regulator of transcription 1)
- PDE4DIP (phosphodiesterase 4D interacting protein)
- FKBP4 (FKBP prolyl isomerase 4)

Gene list: CPC019 MCF7 6H-BRD-K44510578-10.0
